LJP006 SKBR3 3H-torin-1-0.12
Homo sapiens, Enrichr library LINCS L1000 Chem Pert

Set type: genes differentially expressed after treatment with a drug or compound
Resource: https://clue.io/

Up-regulated or higher (28):
- ATP5MC2 (ATP synthase membrane subunit c locus 2)
- BEX1 (brain expressed X-linked 1)
- CCK (cholecystokinin)
- CD36 (CD36 molecule (CD36 blood group))
- DKK1 (dickkopf Wnt signaling pathway inhibitor 1)
- DSTN (destrin, actin depolymerizing factor)
- FOXO3 (forkhead box O3)
- GABBR2 (gamma-aminobutyric acid type B receptor subunit 2)
- GLUL (glutamate-ammonia ligase)
- HES1 (hes family bHLH transcription factor 1)
- IFITM1 (interferon induced transmembrane protein 1)
- KLF6 (KLF transcription factor 6)
- LAMP1 (lysosome associated membrane protein 1)
- NEFL (neurofilament light chain)
- OAT (ornithine aminotransferase)
- OLFM1 (olfactomedin 1)
- PCSK1 (proprotein convertase subtilisin/kexin type 1)
- PDE4B (phosphodiesterase 4B)
- PITPNC1 (phosphatidylinositol transfer protein cytoplasmic 1)
- RTN1 (reticulon 1)
- SERINC3 (serine incorporator 3)
- SERPINB2 (serpin family B member 2)
- SNAP25 (synaptosome associated protein 25)
- STAT1 (signal transducer and activator of transcription 1)
- SYT1 (synaptotagmin 1)
- TRIP6 (thyroid hormone receptor interactor 6)
- VSNL1 (visinin like 1)
- XIST (X inactive specific transcript)

Down-regulated or lower (53):
TGFBR2, MAF, FDFT1, TF, FRZB, SERPINE2, PODXL, CDH2, CYP4B1, ZEB2, FCER1A, SPON1, PCCB, SLC27A2, CLGN, FAS, LIPG, CEACAM1, BHLHE41, AGTR1, CHI3L1, SLC4A4, FILIP1L, CDC25A, TRIM29,
CKS2, ITM2A, CPQ, LY96, HP, CDCP1, MIR22HG, OLFM4, WT1, CXCL8, RPS4Y1, SLC30A1, LCN2, HSPA1A, ARG2, RDH11, PLS1, SERPINA1, HBEGF, ACLY, CD69, S100A9, SDC2, THBS4, GREM1,
SLC39A14, NKX3-1, SCD
